Set: Androstanol
Species: Homo sapiens
Database: Enrichr library LINCS L1000 Chem Pert Consensus Sigs
Set type: genes differentially expressed after treatment with a drug or compound
Resource: https://maayanlab.cloud/sigcom-lincs/#/Download

Up-regulated or higher (245):
ARHGEF4, NPDC1, PAEP, SH2B2, CRMP1, ANO1, DSG1, MAGEA12, TCF21, MFSD12, ALOX5, CDSN, ITM2C, PLTP, PALMD, BTBD3, PRR11, ALOX15B, PNN, IGF1, ARMCX1, ARMCX2, HELLS, SERPINB3, MAGEA3,
FBXO11, LYPD3, DYNLL1, MAGEA6, RAB11FIP1, RTN4, NT5DC2, MYH10, C1QL1, CWH43, IL1B, NID1, ID4, ARG1, RNASET2, KRT17, PPP2R5E, WFDC1, CREB3L2, NAA15, RGS19, ICAM4, DHFR, GINS2, KLK8,
AMMECR1, SLC26A2, CA12, EDN3, SFTPC, KLK11, PRSS21, KRT14, SRI, PTHLH, GUSB, LPL, PCGF2, ZNF331, TRIM29, ZBED2, DLK1, RELN, CPM, CHL1, SQLE, PRG2, NFASC, DEFB1, SFRP1,
KRT2, TFR2, GNPTAB, TMEM100, GSDME, UBQLN2, TMEM45A, SCD5, COL4A6, RNH1, S100A7, DCX, LY6D, PCYOX1, DCT, UFC1, SEZ6L2, PHKA1, NPIPB3, SPINK5, OLIG2, COL4A3, CPA4, L1CAM, UCP2,
ZC2HC1A, OPN3, DAAM1, LRRFIP1, PEG3, RGS10, CYBA, PIP, RUFY3, PTPRN2, NR2F1, SLC6A14, CSRP1, PCP4, ATG3, CPS1, TRIM14, DSC1, HEY1, A2M, KCTD12, BEX1, MAGEA1, SHCBP1, FEN1,
NES, CDC45, EFNB3, ARL5A, PKP1, EIF5A, PPOX, SCEL, CDH1, KCND3, PGR, SLC39A6, MMP7, THBS1, RAP2A, CD59, OLFM1, FERMT1, CYP3A5, RAB40B, SH3BGRL, SORL1, GPM6B, ABCG1, COBL,
KLK10, LGALS3BP, MPZL2, TACSTD2, VDAC1, PLP1, KLF6, LY6G6C, ASCL1, HOMER1, PBX3, MGLL, SERPINB5, TYRP1, DHRS2, TUBB4B, PRR7, MSMB, KRT23, GREB1, CTSC, TMEM158, CDS1, CHST2, PHLDA2,
NOLC1, SOX10, KIT, RRM2, SOSTDC1, IFI16, F2R, FSD1, C7, EPCAM, HS3ST1, ZNF185, STK10, BCL2A1, SPARC, CCDC47, HMGCS1, UBAC1, CCNE2, OXTR, ORC1, GOLGA8A, TBC1D9, ELF5, CLIC3,
GNAS, SLURP1, CADM1, PCNA, EIF3A, CYP2E1, EIF4G1, GPM6A, PPIF, KRT1, LAMP3, NCAM1, DTL, ATP8B1, CELSR2, EGR3, FZD10, TNFSF10, AQP1, RRM1, DMD, DNAAF1, SLC14A1, MCM2, NTRK2,
INSM1, COTL1, SLC39A4, HSPA8, ALDH1A2, CD40, SRSF1, TFAP2C, BST2, IER5, MATN2, ALCAM, DLL3, CETN2, CD36, GM2A, SLPI, GMFG, VNN1, ZNF91

Down-regulated or lower (244):
S100P, CHI3L1, DGKD, TP53BP2, EPHA4, UCHL1, CCNB1IP1, ELN, GPC4, CXCL9, NELFE, KRT18, KCNJ2, TPM4, MT1M, SH3BGR, SPRED2, P2RY14, ZNF189, CTSZ, PCSK5, PKM, TLR2, ASS1, DYNLT1,
SLC39A14, PAK1, TRAF5, PPP1R3C, DNAJB9, SYT1, CALCOCO2, CXCL10, TSPAN6, FMOD, FUT8, ITGA7, FAP, SERPINB1, POPDC3, AKR1C3, COL5A2, GULP1, PER2, MRPS30, CEBPB, SERPINB9, AKR1C2, PDE4D, PROCR,
CRISP3, F13A1, AKR1C1, KRT19, C1S, MEF2A, OPTN, ZEB1, HERPUD1, GLUL, S100A10, TPM2, CAPNS1, OLFML2B, DDR2, VCAM1, CEMIP, SVIL, KLHDC2, STAT4, MRPS16, ADIRF, TNFAIP6, NQO1, SYPL1,
CDC37L1, PDGFD, PAN2, CCDC92, LTBP1, GRB10, RAB13, VCL, CEACAM6, GRB7, GZMA, DACH1, HMOX1, RCAN2, NR1D2, STC1, SCAND1, TIMP3, AP3S1, TFPI, ACTA2, NRGN, ARHGAP26, ABHD4, C1QTNF3,
GZMK, GAS1, TWIST1, SRC, TPD52L1, ALDH1A1, NRN1, ASNS, SQSTM1, RAMP1, PRDX6, GDF15, PDK4, SERPING1, CNN3, BID, COL6A2, GZMB, BIK, NUPR1, ADM, ADGRG2, KLF2, MMP3, MMP11,
FOXN3, IPO13, CTSK, TNFAIP2, HLA-DQA1, SLC12A2, THBS4, SLC19A2, COPS7A, PGAM1, SERPINI1, RYR1, SFRP4, PNKP, AGR2, MDFIC, MTA1, NDRG1, INSIG2, SERPINH1, OSER1, SLC38A1, CH25H, PIN1, GADD45B,
DHRS3, HSPB7, ACVR1B, REG3A, GSTA1, POLR2I, COL11A1, PDE4DIP, KRT8, CA2, GNA11, GABARAPL1, MMP9, FLOT1, CILP, CEBPG, LOX, NDUFAF3, LHFPL2, ELP5, CGRRF1, BIN1, LRRC15, PMP22, HBP1,
PTPRG, RAB5B, CCL2, MICAL2, EPHX1, DEPP1, PELI2, TPSAB1, AKR1B1, SULF1, TBC1D31, CCN3, REG1A, IL32, PTPRM, KANSL2, KLHL24, SPRY1, CRISPLD2, FN1, S100A8, MGAM, PLAAT3, GOLPH3L, ARID4B,
FKBP11, CHN1, LARP6, CD99, MAP7, TNFRSF1A, GZMH, COMP, IRS2, ADH5, ZBTB18, COQ8A, CHAC1, NTS, MBNL2, SMIM7, PRF1, TPSB2, DNAJA3, CALR, DDIT3, TGIF1, MXRA7, TGFBI, MMP13,
CDK16, PRKD3, PLS3, JMJD6, PLAU, YTHDF1, SLC25A14, MYL6B, CLCN4, TNFSF4, EMX2, STEAP1, FOSL2, SPRY2, NNMT, STK39, ATF4, CIDEC, GNLY
